Experiment: BLACAT2 experiment 259
Species: Homo sapiens
Database: LncRNA2Target, expression changes after lncRNA knockdown or overexpression

Genes that go up (1092):
KLF17 MIR7849 CD209 RNA5SP174 TP53TG3GP TRBV17 RNA5SP284 CXCR2P1 ODF4 CFAP68 SNORD41 LOX LINC00160 GABRB3 TPT1P10 ARL5C GGTLC2 RN7SL239P CDC37P2 SNORD121A GAB3 RNU4-1 MIR4692 LINC01996 ENPP7P6
RNU6-757P CADPS H2AC21 RN7SL749P LINC01435 RPL7P6 LOC102724159 SNORA58 SNORD113-9 PLA2G12B RASL12 RPL21P136 MRPL57P3 MIR3179-3 PANX3 ARSI AHCYP5 MIR8076 YRDCP1 SDR42E2 LINC01929 FAM27E2 RN7SL851P NEK4P2 CGB3
WWOX-AS1 TRPM3 OR51M1 LINC01483 EFS LRIG3 UBTFL6 SPRR2G GARIN5B NMBR-AS1 ZNF676 RNA5SP469 RNU6-539P AURKAP1 RN7SL273P CNTNAP2 CIBAR1P2 SHISAL1 RPL30P9 SERPINB9 CRNN GSTA10P H1-9P LINC00922 LSM12P1
LINC02915 MIR95 SPANXN3 RPS25P9 TRAV24 FABP4 NAP1L4P1 KCNV1 C10orf71 TMEM26 CPNE6 RNU6-892P FTLP6 C4orf51 SLC6A13 TKTL1 TNRC18P1 CSRNP3 DNM1P38 TMEM72 RNU6-750P LINC02397 UCA1-AS1 KRT16P5 MIR6842
SNORD93 SGCD IFNW1 RPL31P58 GPR20 PPIAP66 TRAV26-1 CSNK1A1P3 RNU5E-4P TMSB4XP8 LINC02351 OR2T8 PRAC2 SZRD1 LINC01115 BAGE2 SAP18 ATP4B OR7E117P LRRC31 NDFIP1P1 SNORA2B LINC02324 TUBB2BP1 USP12-AS2
C3orf80 ADRA2A DHX9P1 IFT46 FAM180B MSTN FBXO33 METTL21EP ABHD17AP4 ADAM18 RGS1 LINC00601 EPX OR2G6 RNU6-15P OR7E102P EGLN3-AS1 LINC01582 CGB1 NPR3 HSPB1P1 BNIP3P38 ICAM3 RN7SL517P ARHGAP19-SLIT1
CCL11 MIR130A PPIAP32 ATP5F1BP1 AGTR1 LINC00352 DNM1P51 LINC01632 IGLVIVOR22-1 MIR585 NIFKP6 RNU4-25P CIBAR1P1 HLA-DQB2 LINC00102 CNN1 NMUR2 CYP2G2P CDK14 MIR548O2 RNU7-43P CA4 MIR5579 LAMTOR3P2 PMS2P7
SNORA74A PLPPR4 MMP13 LINC01841 FCGR2B GPER1 HNRNPA1P40 KLRC4 ADRA1A LRRN1 FABP5P5 VSIG10L2 CSN3 MIR5685 LINC01366 GRM5-AS1 LEFTY2 BSND TGFA-IT1 BNIP3P27 CD248 ENPP6 HMGN1P13 RNU7-186P GPRC5D-AS1
LINC01198 RNU6-225P TLL1 MAPKAPK2 CYP2B7P RN7SL708P LINC00533 CLEC3B RN7SL280P B3GALT1 LINC01912 LINC01638 LINC01429 ADIPOQ FREM3 TSPAN16 SNORD114-14 HMGN2P34 MAGEB17 UBE2D3P3 ITK KRT33B KLF3P1 ITPKB-IT1 RNA5SP152
RNU7-40P ZNF726 FRMD8P1 OOEP SUCNR1 RPS27P29 FCER1G ZNF285 C16orf86 DEFB109F UROC1 RNU4-47P GRIK2 NCBP2L SILC1 SPP2 RNU1-124P ALOX12P1 ROSSALIND LLPHP2 RNU7-171P RNU6-1313P C11orf91 CABS1 ECSCR
CCDC13-AS1 RN7SL151P RAB6C ZNF839P1 BNIP3P1 GPR162 LINC01169 RN7SL246P OR7E25P PDZD9 SNTN MIR6747 TUBBP9 GJA8 FAM225A RMDN2-AS1 RMST MIR4306 NAT16 IST1 PCDH17 TRBC1 COX7CP1 RNY4P14 HCCAT5
MRLN SPAG11A BCRP3 SERPINA3 STAP1 TULP3 HS3ST3A1 TCAF2C MTCYBP28 BCAR1 GLYATL1P4 CD5 LINC00615 MIR3648-1 MIR596 ARMC8 DLGAP3 SPATA20P1 RPS2P1 DLK1 METTL21C TEDAR MIR744 LINC01348 SETP4
RIMBP3C LINC02120 PAGE4 RNU6-1331P RN7SKP179 RNU6-704P HNRNPKP1 TRIML1 OR2L13 LINC01449 LINC03042 RPS20P14 HNRNPA1P4 RNA5SP429 ABI1 RN7SKP299 KDM5C RNU1-100P LINC02427 CD207 SMCP LINC02557 CAMK2N2 LINC02530 LINC01856
LINC01864 ATP6V0CP3 NCR3 MIR6766 PFDN1 CCDC198 VXN HNRNPA1P61 LMX1A C12orf42 MIR5187 RHOJ RNU6-301P LST1 SHCBP1L DUX4 TCP11 COX6CP1 PGM5P4 IER3-AS1 PAQR9 LINC01350 SMR3A GPX5 COPS8P3
RNU7-63P MIR1284 COL6A4P2 FEM1AP4 GPR143YP SLC25A39P1 LINC01967 LINC02182 DMP1 ABCC12 LINC02192 GPAA1P2 HHIP-AS1 RNU2-52P RPL7P4 MRPS17P9 CCDC175 MIR5696 KRT82 CITED1 KCND2 MIR200C RN7SL236P CR2 DNAAF19
VWA7 HTR1E TMEM14DP TMEM100 HNRNPA1P22 EEF1B2P6 RPS27AP9 UBE2V1P1 MIR99AHG LINC01398 AMHR2 RNU6-703P GLI1 CRYZL2P-SEC16B TMEM14EP C3orf36 COL22A1 AGBL4 RPL35AP33 PCDHA7 C12orf56 C5orf52 RNU6-1272P H2BP6 ITIH1
F2 CUX2 LINC00396 ALKBH4 LOC100996401 EIF4A1P12 EIF5P1 RSPO3 LINC01108 RPL23AP32 ASCL1 RNU6-59P RNASEH2B-AS1 NEBL-AS1 TTC39A-AS1 RNU6-53P EIF4A2P4 LINC01107 POMGNT1 LAMC1-AS1 MRAP UNC93B6 PIPSL SNORA37 PRELID1P1
RN7SKP64 RNU2-25P SLAMF8 TDRG1 HTR2A RPS26P41 TPT1P4 WSPAR MUSTN1 RNA5SP425 RORB-AS1 RN7SL619P SLC35E3 MRPL50P2 UQCRBP1 IGF2 MIR4284 UNC93B7 C8orf89 RNU6-589P KPNA2P1 RNU6-945P GUCY1A2 DYDC2 RN7SKP249
TPSP2 TRIM75 LINC02300 UBD RPL7L1P3 RHO EEF1A1P24 TTLL7-IT1 ENKUR FER1L6-AS2 LINC02902 FOXO1 RPL23AP50 MTND5P15 IQCJ-SCHIP1-AS1 FAT1P1 MTND4P20 HCFC1-AS1 ENPP7P5 LINC00384 RN7SL498P HSPD1P1 TAF9P3 TRPM2-AS LAMB4
C1GALT1P1 PRR13P2 LINC00299 LEFTY1 PRICKLE2-AS1 RPL7AP53 ZNF197-AS1 ABCB10P4 MRPS21P6 SPMIP6 MBOAT4 OCSTAMP HMGCS2 SNORA74C-2 SMIM24 MCF2 PUF60 NPM1P43 TEX26-AS1 KRTAP5-11 PTMAP1 NFIA-AS2 RNVU1-7 EIF4EBP2P1 IL34
RNA5SP93 RNU6-942P HNRNPCP2 PDE1B NCF1C CHRNA9 RNU6-537P VSX2 LINC00609 DPPA2P4 OSTN GTF3AP2 PCOLCE-AS1 TCP10L RARRES2P1 VN2R17P HMGB1P37 LINC00536 RPL36AP36 FTLP15 RGPD4-DT IQCA1-AS1 SNORA80D MIR5695 RN7SL413P
LDB2 PITX3 BPIFA1 SNCA-AS1 CPN2 CACYBPP2 RPL7AP33 LINC01104 MIR6075 OR4D1 MIR656 SGCA HIGD1AP8 PLET1 HELT TNFSF12 RNU6-407P STARD6 CAPN11 KAAG1 RNF24 DOK3 PPIAP13 CDC42P5 LINC00398
RPL21P116 OSBP GUCA2A RPL3P13 RPL21P89 SNORA31 CDH19 BNIP3P40 PPP1R14BP3 SEPTIN8 C11orf42 PNLIPRP1 FTH1P10 RPL12P19 AOC4P RPL7P7 GRM5 JAKMIP2-AS1 KPNA7 NOX4 SLC7A10 HMGA1P3 PASD1 RNU2-63P RNU6-46P
RN7SL36P ST6GALNAC4P1 VRTN CLEC2L LINC01666 RNU6-806P RPS20P22 CSTP2 MIR3127 H2AZP5 SEMA5A-AS1 OR1F2P C1orf94 HMGB1P36 RN7SL338P MIR555 MIR6754 CEP170P1 ZSCAN5B IGFL1P2 UHRF2P1 FAM163B ZC3H12A CYP51A1P3 RPL13AP
RNA5SP496 RAI1-AS1 KLRC3 RNU6-1010P RPS14P8 ADAMTSL3 HYI-AS1 RPSAP16 FAM238B H2BC3 RNU6-574P GOT1L1 GNG14 RN7SL263P SPSB4 RFTN1 DISC1-IT1 RN7SKP130 RN7SL762P ERVV-1 MSNP1 CLEC18B WNT1 RNU6-1209P GLUD1P6
OR2A12 ZNF90P1 RPL11P4 RN7SL351P DRD5P2 ZNF486 PLXDC2 AKR1C1 PYDC1 WDR1 TMEM86B CPSF1P1 MYL7 CNN2P3 MFAP5 GP6 SLC14A1 MIR320B1 LINC02487 TRG-AS1 ABHD17AP3 DCTN1-AS1 PGM5P4-AS1 RNU6-930P PTGES3P1
VIP C1orf141 PPIAP29 KLKB1 GOLGA6L7 SERPINA12 UAP1 ENPP7P12 ATP13A5-AS1 CELA2B AK3P5 RNU6-335P CMKLR1 MARK2P6 EEF1GP5 SNORA74B TCEAL5 INSL4 PLA2G2D MRPS17P1 RTL1 DEFB122 NTS FKBP1C RNU6-1114P
C14orf180 C1orf185 ABCC5-AS1 RPL22P17 KRT8P15 MIR6870 RNU6-208P MTNR1B UPK3BL1 ATP6V0D2 HSD3BP4 GATA4 CD300C DZIP1L TRIM53BP RNU6-422P TCAF2P1 WFDC11 CALHM4 RBMS1P1 RNU4-4P COL6A5 RNU6-1084P SNORD100 BASP1-AS1
TVP23BP2 HTR1F MIR125B1 SLX1B CD46P1 EBF2 PCDH11Y TAS2R1 IGKV3OR22-2 LINC01767 RNU6-680P FAIM2 LGR5 SSBP3-AS1 TRBJ2-1 TRERNA1 MIR106B RHOA-IT1 TBL1XR1-AS1 OTOR E2F3P2 MRPL53P1 UTS2R DOCK9-AS1 SPATA31F3
RPL36AP35 PPIAP30 FAM53B-AS1 GSC2 SMCO1 GLRA4 RNU6-877P CACNG3 TRAV8-1 POMC CRMA PGAM4 HDGFL1 TENM3-AS2 ENPP7P14 MIR561 MIR4725 LINC01845 MIR582 ALDH3A1 LUM MAGI1-IT1 CHLSN NAP1L3 PRSS2
IMMP1LP1 FAM204BP TILAM MIR718 RNU6-1205P PTBP1P FOXG1 RPS11P1 RNU6-406P LINC01614 XIAPP2 STARD13-IT1 RNU6-1255P RN7SL128P ZNF350-AS1 SNORA19 PPIAP16 CTAGE8 RNA5SP282 RNU1-94P RNY4P3 ADGRB3 H2AZP6 DOCK9 ACTL6B
COL1A2 VGLL2 AMPH FGF12 LINC00423 POLHP1 HEATR9 SATB1 LINC01154 FABP5P11 MIR6090 C1QTNF6 GSTM3 TPRX1 NEIL2 TPSB2 IL31RA OR11H4 CYP51A1P2 LINC01031 LNCOG TOX3 LINC01944 LINC00635 CERCAM
RPSAP64 SLC26A10P MIR602 LINC02265 LINC02418 WASF3-AS1 TTC21B-AS1 OLFML3 LIPF CLC C5AR2 SETP16 CPHL1P TRBC2 RN7SKP243 RPL31P52 LINC01915 ATP6V0CP1 PTCHD1 SRGAP2-AS1 RDUR CIMIP2A NXF4 GNAQP1 SEPTIN14P8
OR8S1 LINC02458 LINC01060 SOAT1 ARB2BP COLEC10 MIR7107 DNAJC12 SNORD111B RNU6-725P FAM178B SLC17A8 LINC01984 SCARNA20 HNRNPA1P66 IGSF5 MIR3619 COX20P2 PTGFR KCTD9P5 RNU6-597P LINC02296 B3GNT6 KCNA7 RNU2-70P
EIF4A1 RNA5SP511 MIR377 HSP90AB2P ZNF727 RNU6-1034P RPL4P4 LHFPL3-AS2 ZNF98 NLRP3P1 DERL2 FAM225B C21orf91-OT1 PCGF7P LINC01088 PPP1R1C BANF1P3 ZNF37CP SSTR3 GEMIN2P1 LINC02387 NREP-AS1 FBXL12 MAOB RPL5P14
POLR2LP1 LINC02112 ZNF519P4 ELMO1 SNORD9 SNRPD2P1 TCF3 A2M KLRD1 GPR18 MIR4470 MAGEA12 LINCMD1 ST13P13 RPS4XP5 GPR25 ST3GAL5-AS1 SNORA55 RN7SKP180 TRBJ2-2 AFP RPS11P6 RNA5SP259 RNU2-33P RN7SKP2
RNA5SP493 POU5F2 CPLX2 RNU6-495P PANTR1 RNA5SP131 PKHD1 RPL22P19 MIR4795 CXCR1 MYL6BP1 LINC00519 RPS29P12 DPPA3P1 PTGIR AIF1 TRBV12-4 MIR6810 HSPA8P14 MIR765 RNU6-346P FDPSP7 PHB1P5 RNU6-739P RN7SKP287
FSBP RN7SKP273 HNMT LINC01267 ART1 RBMX2P5 RPSAP18 PHB1P20 S1PR2 PCDHGA3 MIR6830 PDLIM1P2 ITFG1 ERN2 RNY4P19 HCG4P8 LRTM2 GZMM RN7SL270P RPL7P50 SNORD114-20 ZNF556 MIR553 RPL21P13 LINC02385
SETP17 LY96 FTCD-AS1 DPYD-AS2 SPDYE7P OR1H1P MIR5692A1 RNU6ATAC34P KRT18P14 MIR4663 LINC02905 GPR84 LY6L MIR4312 RPL23AP10 HTR2B MIR6774 FABP5P2 TEX54 RN7SL220P RNU4-29P SNORA7B ROPN1 LINC03156 RPL7P49
LINC01989 H3Y1 RHOQP3 HNRNPA1P35 GHRH LINC00691 GRAP2 ANGPTL8 LINC02399 DENND2A PDLIM3 LIX1 PDLIM1P4 CNTN4 NT5C1A E2F3-IT1 NFE4 GOT2P3 MAS1 LINC02197 ADORA2BP1 CYTL1 HERC2P4 CENPCP1 NKX6-3
IL7R MIR1276 TM4SF20 SSU72L3 MIR30A LINC02017 LOC105371045 SPINT4 TAL1 ZFPM2-AS1 SOX5 RPL21P39 CYP1A2 GDI2P2 TEKTL1 LINC01803 MYOZ3 CHCHD2P2 LINC02873 DHRS4L1 CRPPA-AS1 STMN4 RXFP2 MOS ATP5PBP1
COX6CP16 RNU6-1301P OR9L1P TSHB RPS3AP47 RPL21P11 LINC01804 SNRPCP3 SP9 TMIGD3 ADGRF2P RN7SL605P MIRLET7A2 MAGEA2B PLA2G4C-AS1 ACTG1P14 NTF6G CYP2C18 RN7SL751P TRMT112P4 STAB1 PPEF2 CFD RN7SKP217 RNU6-588P
ANKRD33 EFCAB6-AS1 CDR1 GAPDHP25 GDF10 HBM WTAPP1 SLC13A4 AQP4-AS1 DNM3OS OTUD4P1 RPS7P11 CSF3R OR2L1P OR7E161P APOE RPS26P6 POLR3DP1 MIR548N HNRNPA1P67 ARHGEF7-AS1 ABCC13 C20orf141 ISX MIR320C1
PGK1P2 PCK1 FARP1-AS1 ARL11 ADGRG7 RPS3AP40 RNF216-IT1 DIO3OS MICOS10P2 CD300E ARG1 MYL2 MIR6745 LINC01914 RNU6-890P RPS10P16 CYCSP45

Genes that go down (238):
BCORP1 DENND6A-AS1 UBE2E1-AS1 AMOT PHETA2 ACTG1P16 HSD17B3-AS1 CD180 AMT ATG12P2 FBXO44 AMBP RNY3P16 SYT6 TBC1D3K ASPDH MTCO2P30 KLF5 RN7SL487P EIF4BP3 PRSS46P EPCIP SLCO1B3 OR2V2 NME2P1
LVRN RNY1P12 BTN3A1 WDR64 ADAM20P1 RSPH14 USH2A CX3CR1 RBL1 MIR3680-1 RNU6-1016P BHMT2 MTCO3P43 TEX22 SOSTDC1 THRB-IT1 RPL7P57 SLITRK4 E2F3P1 RPS2P4 LGALSL MCM3AP-AS1 AJAP1 BICRAL H3-5
SRXN1 DSCAML1 RNU5B-2P ISM1-AS1 WDR49 OSTCP6 LINC01721 RAB19 ZDHHC11 LAP3P1 LRRC37A7P FAM110C RAP1GAP TH RAD21L1 IRS3P COX4I2 GAPDHS NHS SEPTIN14P4 LRRC8D TMEM97P1 OGFR-AS1 HYMAI GRK7
LYAR SFRP4 TRIM24 NKX2-3 PRKCQ-AS1 ARHGEF26-AS1 MIR3157 RN7SL684P FGF7 HLA-T PLIN5 GOLGA8J RNF128 ZBTB41 NIBAN1 C11orf16 STRA8 RNU6-29P PRPH KCNIP4 AGBL5-AS1 LINC00456 PGGT1BP1 ZAP70 ANKRD20A7P
OR1F12P SLC6A10P MRPL15P1 KRT8P37 APOBEC3B-AS1 CASC8 MIR641 SUDS3P1 DYNC2I2 RNU6-268P TCN1 HLX-AS1 HMGN2P28 SERBP1P6 SNORA70H TAS2R30 RNA5SP201 DUXAP1 TTC32 SMARCA5-AS1 LINC00574 NDUFB4P6 TMPRSS11CP PDCD4-AS1 LINC02580
ETV3L LINC01655 RANP1 SNORD53 PTMAP2 KLRC1 REXO1L1P LETR1 SACK1C CD81-AS1 EVL TEKT1 RNY1P15 SLC1A1 PTGDS FOXJ1 TBX10 IPO7 TREML2 RN7SL328P FSIP2-AS1 LINC01796 IL12A-AS1 LINC00323 HSPA8P5
C15orf62 GOLGA6D LINC02058 ATAD2 ARSL RPL23P4 NAP1L1P2 SOCS5P2 OR2V1 ASH1L-IT1 LINC00891 MIR200B PPIAP46 SYNE2 IFNA12P ST13P11 PEX12 GPR45 NAGPA-AS1 PPARGC1A CCAT2 TRBV13 C1orf162 C16orf89 SERPINA13P
EMG1 TMEM178A LRRC39 PI15 KRT84 IRAG2 CHST8 NUGGC KLHL41 CTRB1 SLFN14 SOD2-OT1 C1QTNF12 LINC00479 PYY SPATA45 ALDH3B2 MROH8 GPM6A RN7SL659P FAM27B ANKRD20A8P SOWAHB LINC00954 HEY2
DHH EIF4A1P10 ADGRG2 ANKS1B VN1R48P RAPSN TARID SNX25P1 KRT18P55 RNU6-1095P RPS3AP38 TNS3 POLRMTP1 ITGBL1 MBD5 KCNMA1-AS1 HIF1A-AS2 CABCOCO1 CRYL1 SEPTIN7P6 CFAP221 CATSPERD RPS3AP2 RPS15AP12 RNU6-610P
ADAT2 CICP9 CCDC186 RNU6-920P MIR548AR PEAK3 MIR6784 SATB2 ZSWIM5P2 POTEC MZF1 MDP1 RAD21-AS1
